Organism: Homo sapiens
Source: Enrichr library Sciplex Drug Perturbation Signatures 2025
Set type: genes differentially expressed after treatment with a drug or compound
Resource: https://jaspar.elixir.no/

Up-regulated or higher (499):
ABCA5, ABCC5, ABHD2, ACER2, ACTG1, ADAM17, AFTPH, AGAP1, AKAP8, AKAP9, ANKIB1, ANKRD11, ANXA2, ANXA3, AOPEP, AP5S1, APOLD1, APP, APPBP2, ARCN1, ARHGAP18, ARHGAP21, ARHGAP35, ARID4B, ARIH1,
ARL6IP6, ARMC10, ARPP19, ARRDC1, ASAP1, ASXL2, ATF7IP2, ATOSA, ATP2B4, ATP5MC2, ATP8B2, ATP9A, ATRNL1, ATXN3, BAZ2B, BCAS3, BCAS4, BMERB1, BMPR1A, BMPR2, BRAF, BRD3, BRD4, BRWD1, BTBD1,
BTBD10, BTBD7, BTG1, CA4, CAMTA1, CAPN8, CARM1, CCDC170, CCN5, CCSER1, CCZ1B, CD55, CDC42BPA, CDK17, CDK19, CDK8, CDKAL1, CDT1, CEACAM6, CENPT, CFAP161, CFAP97D1, CFLAR, CHD6, CHFR,
CHST15, CIRSR, CLDN4, CNKSR3, COL5A1, COMMD10, COPE, CPA6, CRADD, CREB1, CREBRF, CSPP1, CTBP2, CTDSPL2, CTNNB1, CTNND2, CTSD, CUX1, CXXC5, CYB561A3, CYP20A1, DDB2, DDIT4, DHX32, DIP2B,
DIP2C, DNAAF1, DNAAF9, DNM2, DOCK5, DRAM1, DSTYK, DTNA, EDC3, EEF1A2, EFHD1, ELF2, ELF3, EMSY, ENOSF1, ENSA, EPS15, EPS8, ERBB3, ERBB4, ERC2, ERRFI1, ETFA, ETV6, EXOC6B,
EXT1, FAM107B, FAU, FBRSL1, FBXL20, FBXO33, FBXW4, FCHO2, FGD3, FGD4, FGF13, FIG4, FOXP1, FUT8, GAN, GANAB, GAREM1, GCC2, GDF15, GLB1, GLCCI1, GNS, GPRC5A, GREB1L, GRN,
GSK3B, GSN, GTF2IRD1, GULP1, GXYLT1, H1-10, H2AC6, H2BC5, H2BC8, H3-3B, HAGH, HDGFL3, HECTD1, HECTD4, HERC4, HILPDA, HP1BP3, HS6ST3, HSPB1, ICE1, IER5L, INPP4B, INPP5K, INSR, IRF2BPL,
ITFG2, ITGB5, JMY, JUND, KATNIP, KCNJ3, KDM4B, KDM5B, KDM6A, KIAA0513, KIAA1958, KIDINS220, KLF12, KLHL24, KPNA1, KPNA4, KRT18, KRT80, KYNU, LARGE1, LDOC1, LGALS3, LIN52, LIN7A, LPP,
LRBA, LRP10, LRP1B, LURAP1L, LUZP2, LYPD6B, MACC1, MACROD2, MAGI3, MALRD1, MAML3, MAP3K3, MAP4K3, MAP7, MAPK1, MAPK3, MARCHF9, MARK2, MARVELD2, MBTPS1, MDM2, MEAF6, MECOM, METTL25, MGLL,
MGME1, MIDN, MITF, MLPH, MMAB, MMP12, MORC2, MPP2, MRPL33, MTRFR, MTUS1, MUC5B, MYH14, MYL12B, MYO1B, MYO5C, MYO9A, N4BP2L2, NAALADL2, NALF1, NAV1, NBPF15, NBR1, NCOA7, NDUFAF6,
NEDD4L, NEK7, NHS, NHSL1, NOS1AP, NPNT, NPY1R, NR1D2, NRDE2, NRF1, NRG3, NUAK1, NUDT19, NUMA1, NUP153, NUP205, NUP210L, NXNL2, OCLN, OGA, OGT, OSBPL10, PACS1, PACS2, PAFAH1B1,
PAIP1, PAIP2, PALLD, PAN3, PARD3, PATJ, PAWR, PBX1, PCED1B, PDE4C, PEBP1, PFDN5, PGCKA1, PGM2L1, PGPEP1, PHF20, PI4KA, PIBF1, PITPNB, PLK2, PLOD2, PLS1, PMEPA1, PNISR, POLE3,
POLH, POLR1B, PPM1D, PPM1K, PPP1R10, PPP1R12B, PPP6R2, PPP6R3, PRC1, PRKCI, PRKCSH, PRMT2, PRR14L, PSD3, PSMD4, PSMD5, PTBP2, PTK2, PTPN14, PTPN21, PTPRE, PTPRG, PTPRK, PWWP2A, QKI,
R3HDM2, RAB11FIP1, RAB11FIP3, RAB27B, RAB5A, RAD21, RALA, RALGAPA1, RALGAPA2, RAP1B, RAPH1, RASSF3, RBBP6, RBM39, RBM47, RBM6, RBMS1, RBPMS, REEP5, RERE, REV3L, RGS6, RHOA, RHOC, RNF130,
RNF38, RNF4, ROCK1, RPL10A, RPL27, RPL37, RPL37A, RPLP0, RPLP1, RPRD1A, RPS11, RPS16, RPS19, RPS27, RPS27A, RPS5, RPS6KA5, RPS6KB1, RPS9, RRM2B, RSRC1, RSRP1, SAMD12, SENP5, SESTD1,
SETD2, SGCG, SGMS1, SHTN1, SIPA1L2, SKA2, SLC25A30, SLC35H1, SLC38A2, SLC38A9, SLC3A2, SLC6A14, SLMAP, SMAD3, SMCHD1, SMIM14, SMURF2, SNAPC3, SNX14, SNX2, SNX9, SOS1, SOS2, SOX4, SPATS2L,
SPECC1, SPINT1, SPNS1, SPTSSB, SQSTM1, SREBF2, SRGAP1, ST6GALNAC2, STAMBP, STARD13, STAU1, STK38, STXBP5, SYTL2, SYTL4, TACC1, TAF1, TANC2, TBC1D5, TBC1D8, TBC1D9, TBL1X, TGFB1, TGOLN2, THRB,
TIMP3, TINCR, TJP1, TLK2, TMC4, TMCC1, TMED8, TMEM131L, TMEM150C, TMEM184B, TMEM238, TMEM41B, TMEM87A, TMPRSS4, TNFRSF11B, TNPO1, TNRC6B, TOM1L2, TOR1AIP1, TP53, TRIB3, TRIM24, TRIP4, TRIQK, TRNAU1AP,
TRPC4AP, TSPAN15, TTC17, TUBA1A, TUFM, TXNIP, UBAP2, UBC, UBE2Q2, UBE2R2, UBE3C, UBR2, UBR3, UGDH, ULK1, UNK, USP15, USP54, VAMP8, VAV3, VGLL4, VTI1A, WASHC4, WDFY3, WDR70,
WWP1, WWP2, WWTR1, XPO1, XRN2, YPEL3, ZBTB10, ZBTB35, ZC3H7A, ZCCHC7, ZDHHC20, ZER1, ZFAND3, ZFAND6, ZFC3H1, ZFP90, ZHX2, ZNF217, ZNF292, ZNF33B, ZNF516, ZNF766, ZZEF1, ZZZ3

Down-regulated or lower (499):
DHCR7, TPBG, AIFM1, LRRFIP2, ZNF609, LRIF1, PHIP, CSNK1D, ANKS1B, STAT3, GAPVD1, DENND1B, SULF2, ADGRV1, XRCC5, CASZ1, IGFBP5, HSP90AA1, FMN1, SERBP1, TPM4, DCP1A, MED12L, SLC24A3, PDS5A,
CYRIB, GRHL2, DIS3L2, NCKAP5, ZMYND8, FDFT1, SHISA5, MLXIP, ZBTB7A, NUDCD3, ERC1, DDX56, BRI3BP, SEC31A, KPNB1, XBP1, AIG1, PRAG1, PFN1, ESYT2, ENO1, SET, EIF4B, TPR, CELSR1,
KDELR2, SLC12A9, CYB561, NUP214, KIF13A, RPL8, LDHA, NT5C3A, NECTIN2, CENPI, DCPH1, CLASP2, TSPAN31, FREM2, PUS7, NHP2, LMBR1, CPSF1, DSPP, INF2, NCOA2, EPHA4, SRPK2, SLC1A5, SRSF10,
MRTFA, TMED3, PTGES2, BAZ1A, HMGB1, C1QBP, IGSF3, CD63, ESR1, TM7SF2, TNRC6A, RPS20, SMARCA5, LY6E, MAP3K20, HSPH1, NRCAM, RPL29, SLC39A6, PSMC2, PKP4, ITFG1, PPP1R12A, CDK6, PHB1,
GTF3C4, MREG, SLC38A1, NIN, BCL2, GNAQ, ITPRID2, ARSG, RAB3D, RPS8, IVD, PARD6B, SFXN2, CHD1L, CHCHD6, NUP155, ATAD2, NUP210, TPM3, TNPO3, TEX2, CSNK1A1, MKI67, SLC39A11, PLXDC2,
GTF3C2, IQGAP1, BCLAF1, SPINT2, COL12A1, GNGT1, ATRX, TET2, TUBA1B, RPS6, DCTN5, ARID2, ELP2, FASN, SAE1, DICER1, BSG, AREG, QSER1, NR2F2, CENPF, DST, PPP3CA, PITPNA, ZFHX3,
FOCAD, VHL, NCAM2, YWHAE, IMMP2L, HDLBP, ABR, PFKP, PTDSS1, TRERF1, ARID4A, CLTC, PTRH2, TMEM64, IFI27, BMP7, METRN, RAB31, COL4A5, PBX3, STK24, BIRC6, RAB10, COX6C, SYNE2,
HIVEP3, PPIB, MYO6, EPRS1, ANXA6, ATXN7, NECAB1, LSM4, PKIB, CHCHD2, NMD3, NSMCE2, MUSK, ZRANB3, GOLGA4, NT5C2, CCDC88C, ITPK1, PDIA3, RPS21, DLG5, HDGF, SLC20A2, UBR5, SLC12A2,
TRPS1, TOB1, PLCB1, KCNK6, SYNGR2, ACTN1, ADCY1, RPL14, ACTN4, FBXL17, PSMC5, NEDD9, CCNY, ITGB4, SPATA17, PPM1E, RNGTT, AFG2A, PITPNC1, DPYD, TMEM120B, ATXN7L1, HSPA5, AGR2, SAPCD2,
DDX6, SLC37A1, EEF2, PRR11, PTPRA, SETX, SIPA1L3, TNPO2, S100A10, SMC4, NPEPPS, YWHAB, MSH2, HIF1A, ZC3HAV1, NAV3, COX8A, EIF3I, FBXW8, GATA3, NFX1, VMP1, IFI6, TRIM28, FANCI,
BRIP1, TPCN1, CNIH1, STRBP, IGF1R, PGR, DPEP2, NR6A1, MTHFD1L, RPS4X, GPHN, DIAPH1, ASH1L, KRT19, LOC112694756, ATXN1, KTN1, TET1, CADM1, APBB2, ZMYM4, GFRA1, THADA, ATP5F1A, SMYD3,
CLU, TMED10, GSE1, TRAPPC9, PABPC1, BCR, EIF4G1, TFF3, SFPQ, FGF12, DAD1, ARPC2, ACSL3, SIDT1, TPT1, USP9X, GOLGB1, SLC7A1, GRB2, TMEM164, ILF2, UGGT1, RANBP17, PRKAR1A, LARP1,
NIPSNAP1, GNA12, SSR4, RPS17, IGSF1, FZR1, RPL3, KCNK5, MGP, RASSF8, WWC1, ATP11C, EPHA6, NCOR2, CUL3, PIEZO1, SEPTIN9, SIPA1L1, FANCC, H2AZ1, LAMP2, MBOAT2, INTS2, GREB1, RPL35A,
PLEC, RCOR1, PIK3R1, ARHGAP10, CSTPP1, RNFT2, SSR1, MIDEAS, BOD1L1, SDK1, COPA, TRIM37, UVRAG, CSDE1, BASP1, CAMK1D, THBS1, THOC7, FLNA, FRMD5, DDX5, TPM1, PPP1CA, TUBB4B, TXN2,
TUBB, GINM1, RAD9A, CHLSN, PKM, BAZ2A, NHERF1, CELSR2, SEMA3C, SFMBT2, PRRC2C, CCT7, AK1, BMPER, KAZN, SERPINA3, POTEF, PTBP3, UBR4, GPATCH2, UBE2E2, DOCK4, DNAJC22, LCORL, EHBP1,
PCSK6, GNPDA1, NSD2, AKAP1, LGALS3BP, MAN1A2, TFRC, SMG1, WAC, PIP4K2A, BRCA1, WASHC5, ZNF277, TTC3, CAPZB, SYAP1, MCM6, THSD4, DGKH, RPL7A, ATP5MJ, CALU, MTDH, SMIM44, RPL30,
BAZ1B, TMBIM6, RTN4RL1, HACD3, ITGAV, CTPS1, ATP1A4, NFIB, ANO10, ADAMTS19, VPS53, IRS1, HM13, SIAH2, TPD52L1, NFATC2, CALCR, SON, SCD, EMP2, DNAJC1, RPL12, PLCB4, MLEC, CHURC1,
RBFOX2, RPL35, MYO5A, EIF4G2, TFF1, VPS13B, DLC1, POLR2A, PPM1G, LMNA, TULP4, WARS2, ABHD11, PRKDC, ADCY8, SLC7A2, CMSS1, SLX4IP, ETF1, SCUBE2, ELOF1, LONRF2, JUP, P4HB, ATP5F1E,
SLC4A7, WNK1, CD46, TMTC2, ANO6, PPP1R13B, PRICKLE2, GAPDH, STT3B, CALM1, HSP90AB1, GNB1, DNAJC16, MTSS1, CPSF2, FANCA, SQLE, NCOA3, KRT8, PTPN3, ACLY, TRIM25, TAMM41, PPIG, ATRAID,
B4GALT1, GINS2, DPY19L4, DAGLB, FAF1, JARID2, PRKRIP1, AKAP8L, ARTN, WWOX, JAK2, ATG5, PDIA6, YWHAZ, SCD5, SND1, SEC16A, LDLR, SHISA9, SACK1B, PRLR, NR4A2, FAM120A, CCND1

Gene list: MCF7 MERCAPTOPURINE 10UM 24H
